Organism: Homo sapiens
Source: Harmonizome dataset Carcinogenome Chemical Perturbation Carcinogenicity Signatures
Set type: small molecule perturbation
Association: gene-small molecule perturbation associations by differential expression of gene following small molecule perturbation
Measurement: gene expression by L1000 assay

Increased expression (16):
- C2CD2 (C2 calcium dependent domain containing 2)
- ST3GAL5 (ST3 beta-galactoside alpha-2,3-sialyltransferase 5)
- CHMP6 (charged multivesicular body protein 6)
- MAP7 (microtubule associated protein 7)
- P4HTM (prolyl 4-hydroxylase, transmembrane)
- EAPP (E2F associated phosphoprotein)
- KLHL9 (kelch like family member 9)
- ABHD6 (abhydrolase domain containing 6, acylglycerol lipase)
- PACSIN3 (protein kinase C and casein kinase substrate in neurons 3)
- ADAM10 (ADAM metallopeptidase domain 10)
- PFKL (phosphofructokinase, liver type)
- NUDT9 (nudix hydrolase 9)
- CCNF (cyclin F)
- CTTN (cortactin)
- CCL2 (C-C motif chemokine ligand 2)
- IKBKE (inhibitor of nuclear factor kappa B kinase subunit epsilon)

Decreased expression (13):
- ST6GALNAC2 (ST6 N-acetylgalactosaminide alpha-2,6-sialyltransferase 2)
- CCNB2 (cyclin B2)
- PCNA (proliferating cell nuclear antigen)
- LDHD (lactate dehydrogenase D)
- HAT1 (histone acetyltransferase 1)
- CNDP2 (carnosine dipeptidase 2)
- OXA1L (OXA1L mitochondrial inner membrane insertase)
- TLCD3A (TLC domain containing 3A)
- VDAC1 (voltage dependent anion channel 1)
- LSM5 (LSM5 homolog, U6 small nuclear RNA and mRNA degradation associated)
- FABP5 (fatty acid binding protein 5)
- CCNB1 (cyclin B1)
- DNAJA3 (DnaJ heat shock protein family (Hsp40) member A3)

Set: CRCGN009_HEPG2_24H:D23
tris(1-chloro-2-propanyl) phosphate 2.5 um perturbation at 24 h in HEPG2 (Carcinogenome)
